# UBE4A

Organism: Homo sapiens
Source: CM4AI KOLF21J CRISPRi Gene Perturbation Atlas, Harmonizome

Up-regulated genes (225):
MSANTD1 HORMAD1 PDK4 SFRP4 TRIM55 ABCC2 OR51G2 DBH NPR3 BCL7A SMIM47 LGSN LBHD1 RBBP8NL NIPSNAP3B ALK ZNF467 MMP28 DRC5 LRRC73 G0S2 DKK2 MORF4L1 LAPTM5 ABCA12
TXNDC15 SHISA3 GIMAP2 PCBP1 SYNRG SEL1L3 PCDHGB4 PLEKHG7 SLC38A3 NCKAP1L RIIAD1 ATP2B3 CATSPERT SYT5 ERVW-1 PRG4 PSMD12 NDP GPR85 HJV ROPN1B KCNJ8 SMIM43 ANGPTL5 IMPG2
USP51 WDR75 WNT10B HCN4 LRIG3 TRIM31 SYT15 SLC36A2 HPCA AKR1D1 ADGRA1 GNA12 MYH8 CYCS POTEE CMPK2 SLC12A3 PAX3 LMOD2 PITPNM3 MINAR1 TNFRSF18 TMEM161A SPHKAP SBF1
SHKBP1 CDKL5 TMPRSS4 SPINT4 C20orf144 OR2AG1 CTRL SMIM41 FAM229A MIB2 SPARCL1 CLCNKA BCL2L15 FAM25G DRD5 PRKAA1 DMGDH GFRA3 SCRT2 PCDHB9 F5 MUSK CALR3 TEKTL1 TCEAL7
TEX29 NAA11 PLEK2 H1-6 GPRC5D ASGR2 ASTL URAD PDILT MYL12A U2AF1L4 MYF5 SPINK4 SEPTIN14 HGD OLFM4 DNAH12 ADTRP SLC38A8 BSX SPAM1 PCDH8 SNTN CDH5 TMPRSS11A
CALY CRYZL2P-SEC16B TOPAZ1 PFDN4 SHBG KL GJB3 ZNF575 AIFM3 POTEF ALPK2 FIS1 NPIPB8 MFNG GTF2H4 COL22A1 DNAH10 LRRC10B WNT3 MORN5 LDLRAD2 ELAVL4 ISL2 DLX3 CYP3A7
RARRES2 TRPC7 LRRC14B MARCKSL1 SBSN NSA2 BTNL8 LTO1 JHY DCAF15 EFCAB9 SMPD3 BAIAP3 C2orf66 ATAD1 ADRB2 CFAP97D2 CLDN5 CELF6 RNASE6 RNF17 SLC15A5 OR52K1 SIX2 ZC3H12D
CTRB1 CPLX3 RIMBP2 PLEKHN1 NWD2 ISL1 PLIN5 ALG12 FAM90A11 LY6E MYOCOS ZNF648 RASD2 WDR87 TRAPPC2L EFCAB3 OSBP LOC122539214 ERFE TEX12 CYP3A4 EIF3A RGPD3 CNTN5 METTL14
TMT1B EXOSC1 GJA5 PLA2G10 GRIN2C INSL3 NBPF12 JCHAIN ADRA2A OVGP1 CD164 H3-7 SPATS2 FOSB FRK GALR2 RTBDN ACKR5 OR8D4 CELA3A TACR2 EDN2 CRYGB PITHD1 CNDP1
